Organism: Homo sapiens
Source: Harmonizome dataset LINCS L1000 CMAP Chemical Perturbation Consensus Signatures
Set type: small molecule perturbation
Association: gene-small molecule associations by differential expression of gene following small molecule perturbation
Measurement: gene expression by L1000 assay

Increased expression (246):
DNAJC28, LINC00588, BTN1A1, ARG2, KDM4D, CLCN5, RAB5B, CTAGE1, SSPN, NPVF, IFNA5, SLC25A16, ZNF410, FBXO4, ZNF484, GHR, GABRA6, KERA, COL8A2, COL21A1, TBK1, HNRNPH2, DIAPH3, CCDC121, MAP4K3,
LRCH1, WDR45, SIRT1, LRP2BP, NSUN7, CRTAM, GPATCH2L, CEP295, OLFML1, EN2, PYHIN1, PLCB4, PIK3C3, ADAMTS9, PDGFRL, OR2B2, SCRN3, NOTCH2NLA, SULT1C2, GEMIN8, SAR1A, BNIP3L, CALCOCO1, RAI2, HERC4,
CPQ, JMJD1C, MAF, PDZRN4, PCTP, YARS2, SACM1L, DKFZP586I1420, CDR1, TFIP11, SLC25A31, ITGA9, NIPSNAP3B, CEP112, RACGAP1, TXLNA, SLC61A1, HMMR, PPIE, MEAF6, KLHL20, RNMT, HOMER1, RHOQ, PHYH,
TMEM106C, PHF14, NRIP3, EOLA2, GRM7, FAM168A, TRAPPC2, H2AZ1, CDK19, KCNAB1, HFE, BTC, ZNF12, TTC28, MED21, DNAJC12, ZNF214, CA10, ATP6AP2, FAM204A, MAB21L1, ZNF254, FGF12, BTBD18, RNPS1,
CTSL, ARL15, EIF1AX, WWP1, SSX1, STAG3L4, ZFPM2, RP2, MAGI2, SEMA3E, EXO5, VKORC1, TBC1D30, ZBTB10, RRAGC, MRFAP1L1, PYROXD1, LGALS8, ELAPOR1, UGT8, PPFIBP1, CEP97, TRPS1, OGN, GABARAPL1,
MKLN1, PHGDH, TMCO1, RNFT2, ANGEL2, PAQR3, BTG4, TAS2R16, TMEM254, ZNF222, MTMR8, MAGIX, ZCCHC8, AGA, TRAPPC3, AIRIM, FECH, USP53, ALG13, FBXO7, LRRC49, FAABTP, M6PR, ECT2, DNAJB14,
ACADSB, SKIL, KCNMA1, STAG2, LGALS3, SEPHS2, ZIC4, RELN, MANSC1, CHML, KIF4A, PAIP1, EIF2AK3, IST1, MYT1, NAIP, ATG2B, ABCD2, TNFRSF9, PDE10A, CRNKL1, GNG11, IL13RA2, HOXC10, TVP23B,
TNFSF15, CENPU, TSPAN9, ADGRV1, ADARB1, PIK3IP1, BTG1, ZBED8, ZC2HC1C, RECQL, CCL20, RRAGB, COL14A1, ZNF234, ZBTB6, TMEM97, SPATA6, SUPT7L, PPP1R9A, DDX43, MKRN1, ATG101, IQCH, KRABD4, MED14,
BPGM, SYNJ2BP, ZNF10, SLC35F5, SPRY1, SERTAD3, ARMCX6, GPRASP3, CMKLR2, ZFX, ATG16L1, ZNF80, SOCS6, DACT1, TBX3, PIK3R3, ZKSCAN8, CCDC186, ATG14, TAS2R9, XBP1, OLFM4, PPP4R2, MMP13, OMD,
RAD51AP1, SYNE1, NOX4, PCOLCE2, PIWIL1, ZNF41, VEZT, PRKG1, WRNIP1, CABYR, CRY1, METTL4, ZFAND6, CEP152, FGFR1, KLRK1, CHRNB4, TMEM184C, LINC00667, MMP9, TMEM144

Decreased expression (404):
CASR OBSCN KCNS1 PRB1 DLEC1 GAST FUT7 SIT1 SLC5A5 PYY2 TSPAN32 DRD5 ZBTB7B CFL1 RASA3 FGF6 OR1F2P GFUS GFRA4 IHH CD1B TADA2A SAMD4B TAF1C ZIM2
PYY DENND1C PDE6G EDA2R GRM2 AVPR1B KRT76 ZKSCAN3 CLDN15 TUBA4B LHX3 CD1A TRPC2 ALPL KCNK5 TOM1L2 HRH2 BAK1 ARTN SLC6A13 ZNF324B SLC13A4 SIGLEC5 PRRG3 LILRB3
RPS23 PPIL6 CYP4F12 TNS4 LILRB1 PSKH1 ZNRF4 RPL27A WDR4 GDPD2 TRPM6 ARHGDIA WNT6 GPR52 FANCE VAPB PRDM12 PFKFB1 GUCA1B RNF208 PML FRS3 ADAMTS13 SLC66A1 RASL10A
CCNP CA7 LLGL1 HR GET1 ALPP POMC OR2H1 GLRA2 DTX2 CCKBR IGF2-AS AGPAT2 TRIM25 FRMD1 ADISSP OR1D2 OTOF EPN1 NCR2 RXRA GPR173 MALL AAMP ANAPC1
NOTCH4 BARX2 PLPPR3 HLA-DOA DOC2B PDE6A SLC22A7 CLCN2 ADRB3 TAPT1 KRT83 MBD3 KLF15 CBX2 ADCY2 ILK B3GNT3 KHDRBS2 GDF5 SLC6A7 CLDN9 SNAI1 RHO PPP5C PLCB2
SEMA4G CRYBG2 TPSG1 ARHGEF38 CACNA1F DENND6B PCDHB12 PLEKHG6 PTCRA TGM5 TCTN2 TULP1 PHKG1 MOCS3 PILRA LRRC41 AGPAT3 ASIC4 IL12RB1 MSC ARHGEF16 RFX2 CDX1 MRPL12 MYH7B
PYCR3 DNAAF8 TP73 BTN2A3P PNMA3 TGIF2 NEUROD6 BMP10 GRIN1 PRB4 PADI1 EMX1 PPP6R1 VENTX HOXC8 GJA8 LRRC8D SYT2 EPS8L2 KCNE2 HROB CFAP70 GGTLC2 GPR12 TAF6L
ATP5MC3 HNF1A LMX1B MYO15B RAC2 DNAH6 GJB4 RAB3IL1 DGCR11 SRM NDST1 RAD23A SET SPMAP2 MELTF FAM215A HRAS CBX6 CA14 TRAM2 ZFTRAF1 PPP1R13L CHRNA2 LOXL3 POTEKP
HDAC11 KCNQ1DN MTA2 CLDN17 RPS6KB2 KCNQ3 RAB3D ARHGEF15 GTPBP3 CHRNA3 TPSD1 SH3BP2 MGAT3 VRTN GAS8-AS1 UBE2J1 HOXA3 INE1 AAAS CD33 PTGES2 SLC67A1-AS GIP RAB25 ARMC6
LRFN4 RNF126 FLNA RRP9 SH3BP1 SLC22A14 DDX31 KCNC1 CAMKV LILRA4 PRDM11 GIPC1 GUCA2A SLC5A2 TYRO3 TAF10 EPPK1 CEACAM4 P2RX6 LMTK2 RALB CALY SELENOW CNN2 LINC01260
PROP1 DNAJA4 ALDH3B1 PBX2P1 RPS6KA4 TUB SLC1A2 KRT6B B3GNT4 ARFRP1 PRR34 SZRD1 SERPINE1 CDA ADPRH TTLL12 B4GAT1 CACTIN KDELR1 CDC37 C1orf35 LIMK1 PTCH2 GFI1 PLEC
SOX2 ZC3H13 HGH1 SMARCA5 TTPAL DMAC2 MYBPC3 EVPL N4BP3 TREML2 TCOF1 MYDGF OVOL1 HNF4A GJA3 EPHB6 PRB3 RND2 KCNQ4 MRM1 IFRD2 REM1 DUSP1 MORN1 TFF2
SLC22A8 KMT2D CAMK2A VGLL1 ATAD3A VIPR2 PRMT5 BCL2L10 CPLANE2 EIF3J POU5F1P3 EHMT1 NHERF4 FKBP5 CD40LG MYL9 GSTM1 SIRT6 COL4A2 MRAS TSPY1 CSDE1 IGFBP3 ST3GAL2 BOP1
KCNG2 SLC9A3 VIPR1 SLC25A22 GART SV2A MDFI KCNQ1 PAK4 KCNH4 CD80 PAICS SFTPD GRK2 RPL30 ATN1 NDOR1 RAB40C ALS2CL LMO3 KLC2 CA6 MRPS12 PITX3 TOMM40
PLCD1 JMJD7 SPRR1A IBA57 BCL11A EIF5A SFTPC CDHR5 SNCB PEAK1 GREB1L POU2F2 EVL CYP2D7 RFX1 IRF5 TBKBP1 TET3 POU5F1B PKLR BTNL8 DDX51 MRPL23 TERT FAM120A
GSTM2 RRP1 PEX16 PRRG2 ABR INSL5 FCAR CASKIN2 PCDHGA9 JAK3 HHLA1 PKP3 ATP8B2 C11orf16 ZNF219 RARG OXT HOXB1 MAL IL36A NAALADL1 HNF1B CDT1 BTNL3 DGKQ
MAP3K10 MADCAM1 CEBPE RAB11B

Gene list: BRD-K30812092
